Organism: Homo sapiens
Source: Enrichr library LINCS L1000 Chem Pert
Set type: genes differentially expressed after treatment with a drug or compound
Resource: https://clue.io/

Up-regulated or higher (44):
- PRRC2C (proline rich coiled-coil 2C)
- CCND2 (cyclin D2)
- ADA (adenosine deaminase)
- HNRNPH2 (heterogeneous nuclear ribonucleoprotein H2)
- ATF5 (activating transcription factor 5)
- CLOCK (clock circadian regulator)
- BRCA2 (BRCA2 DNA repair associated)
- RNF167 (ring finger protein 167)
- ITIH3 (inter-alpha-trypsin inhibitor heavy chain 3)
- PRPF18 (pre-mRNA processing factor 18)
- APOOL (apolipoprotein O like)
- APOF (apolipoprotein F)
- ANKRD49 (ankyrin repeat domain 49)
- PSG3 (pregnancy specific beta-1-glycoprotein 3)
- TGFB3 (transforming growth factor beta 3)
- ORC1 (origin recognition complex subunit 1)
- MAP7 (microtubule associated protein 7)
- SPICE1 (spindle and centriole associated protein 1)
- NPR1 (natriuretic peptide receptor 1)
- KRT31 (keratin 31)
- TFCP2 (transcription factor CP2)
- MRM2 (mitochondrial rRNA methyltransferase 2)
- LDB3 (LIM domain binding 3)
- ZNF148 (zinc finger protein 148)
- APOC4 (apolipoprotein C4)
- IGHM (immunoglobulin heavy constant mu)
- SYNRG (synergin gamma)
- TGFBR2 (transforming growth factor beta receptor 2)
- ETAA1 (ETAA1 activator of ATR kinase)
- HSPA13 (heat shock protein family A (Hsp70) member 13)
- CEP104 (centrosomal protein 104)
- SIGLEC8 (sialic acid binding Ig like lectin 8)
- DEXI (Dexi homolog)
- COCH (cochlin)
- KCNK7 (potassium two pore domain channel subfamily K member 7)
- ASGR2 (asialoglycoprotein receptor 2)
- ITCH (itchy E3 ubiquitin protein ligase)
- GCAT (glycine C-acetyltransferase)
- GREM1 (gremlin 1, DAN family BMP antagonist)
- PATJ (PATJ crumbs cell polarity complex component)
- KCNK5 (potassium two pore domain channel subfamily K member 5)
- PNP (purine nucleoside phosphorylase)
- CD4 (CD4 molecule)
- RGS2 (regulator of G protein signaling 2)

Down-regulated or lower (49):
- GRB10 (growth factor receptor bound protein 10)
- ABHD2 (abhydrolase domain containing 2, acylglycerol lipase)
- ALDH18A1 (aldehyde dehydrogenase 18 family member A1)
- CD81 (CD81 molecule)
- DAXX (death domain associated protein)
- EP300 (EP300 lysine acetyltransferase)
- DPY19L2P2 (DPY19L2 pseudogene 2)
- HAVCR1 (hepatitis A virus cellular receptor 1)
- DKC1 (dyskerin pseudouridine synthase 1)
- EDN2 (endothelin 2)
- CERS4 (ceramide synthase 4)
- IGFBP1 (insulin like growth factor binding protein 1)
- IGFBP2 (insulin like growth factor binding protein 2)
- DTNA (dystrobrevin alpha)
- BLK (BLK proto-oncogene, Src family tyrosine kinase)
- C10orf95 (chromosome 10 open reading frame 95)
- ATP13A1 (ATPase 13A1)
- CSF2RA (colony stimulating factor 2 receptor subunit alpha)
- ERBB3 (erb-b2 receptor tyrosine kinase 3)
- ARID1A (AT-rich interaction domain 1A)
- FEZ2 (fasciculation and elongation protein zeta 2)
- DNAJC1 (DnaJ heat shock protein family (Hsp40) member C1)
- BNC2 (basonuclin zinc finger protein 2)
- CA14 (carbonic anhydrase 14)
- F7 (coagulation factor VII)
- YJU2 (YJU2 splicing factor homolog)
- AQP1 (aquaporin 1 (Colton blood group))
- IGF2R (insulin like growth factor 2 receptor)
- B9D2 (B9 domain containing 2)
- CASKIN2 (CASK interacting protein 2)
- DICER1 (dicer 1, ribonuclease III)
- ATP2B2 (ATPase plasma membrane Ca2+ transporting 2)
- PRDM16 (PR/SET domain 16)
- CA12 (carbonic anhydrase 12)
- NOP14-AS1 (NOP14 antisense RNA 1)
- CADM4 (cell adhesion molecule 4)
- CENPS (centromere protein S)
- OGFRL1 (opioid growth factor receptor like 1)
- TERF2IP (TERF2 interacting protein)
- APOE (apolipoprotein E)
- PDIA6 (protein disulfide isomerase family A member 6)
- CLN3 (CLN3 lysosomal/endosomal transmembrane protein, battenin)
- CCHCR1 (coiled-coil alpha-helical rod protein 1)
- HMOX1 (heme oxygenase 1)
- CD33 (CD33 molecule)
- NFIL3 (nuclear factor, interleukin 3 regulated)
- ADCK2 (aarF domain containing kinase 2)
- DHRS2 (dehydrogenase/reductase 2)
- ZNHIT2 (zinc finger HIT-type containing 2)

Set: CPC006 SW948 6H-chemistry 1571-44.4
